Vilanterol_Hs 766T
Homo sapiens, Harmonizome dataset Tahoe Therapeutics Tahoe 100M Perturbation Atlas

Vilanterol perturbation in Hs 766T cell line (Tahoe Therapeutics)

Set type: drug perturbation
Association: gene-drug perturbation associations by differential expression of gene following drug perturbation
Measurement: gene expression by RNA-seq

Increased expression (100):
LMO7, CD55, PDE4D, PDLIM5, TPT1, HERC4, PALM2AKAP2, STC1, INTS6, MTSS1, CALB1, ALCAM, SLC35F3, AKAP13, HIVEP2, KLF5, B2M, PALLD, EXT1, RAI14, SULF2, TIMP3, HMGA2, MACF1, KCNK1,
BCAR3, RPS8, TXNIP, RPS6, LAMC2, DST, AHNAK, ZSWIM6, SEMA3C, SQSTM1, PLS3, MTAP, MT2A, ANO1, ATP2B4, ST3GAL6, ABL2, RIGI, RABGAP1L, RNF217, PSD3, ATP1B1, EPS8, ITGB8, SLC5A3,
GRAMD1B, ASAP1, RPL11, STAU1, ABI3BP, INPP4B, GBE1, KCNMA1, DGKH, HIVEP1, SP100, SVIL, IFIT3, SERPINE2, ARHGAP21, HSPH1, ITGA2, FNDC3A, FNDC3B, NRIP1, ZBTB38, HSP90AA1, FAM107B, SOD2, AOPEP,
CUX1, SIK3, RBMS1, WNK1, AMOTL1, FBXO11, ASXL1, RPL37A, GAPDH, IFIT2, MYOF, SAMD9, MKI67, CSNK1A1, RPLP1, PARP14, CSTB, VTI1A, JMJD1C, NIPBL, KIAA1671, REEP3, OXSR1, ZC3H12C, MXRA5

Decreased expression (100):
FLNB NDRG1 SULF1 SLCO4A1 MEF2A NRG1 BCL2L1 POTEF NAMPT GPRC5A IL1RAPL1 EPHA2 RIN2 CEMIP DLG1 TMSB10 RBM39 HSPG2 ADAMTS16 TRIO EMP1 METTL15 GOLGA4 TGM2 LOC112694756
KIAA1217 MSN PKM CLU SLC6A6 PLEC FOSL1 SHC1 ANKRD33B PDLIM1 DSTN MYO10 DHRS3 SBF2 PTPN13 PPP1R12B PRELID2 LAMA5 FLNA POLR2A PLEKHA1 ETS1 P4HB HSD17B2 PHLDA1
EGR1 EZR ITGA6 EFHD2 ANXA11 APLP2 ALDH3A1 ITGB4 PFN1 LMNA COG5 RB1CC1 DPYD TAX1BP1 GARS1 MYH9 CYB5R3 CAV1 ITGBL1 SMAD3 NECTIN1 CD47 SH3BGRL3 FSCN1 UAP1
ZNF292 RICTOR YWHAZ TINAGL1 PHLDB2 MYADM LNPEP NPTN CCNL1 CALU COPA TNFRSF10B DCBLD2 ANLN ADAM17 SLC2A1 GATA6 PPFIBP1 TAPBP NBAS MAML2 ARF4 NF1 WASF2 IL1RAP
